HES1 OE MOUSE GSE54622 CREEDSID GENE 2771
Mus musculus, Enrichr library TF Perturbations Followed by Expression

Study: GSE54622
Set type: genes differentially expressed after knockdown, knockout, mutation or overexpression of the named gene
Resource: http://www.ncbi.nlm.nih.gov/geo/

Up-regulated or higher (375):
Grp, Abtb3, Adamts20, Adamts5, Adamts1, Adamts6, Adamtsl3, Adcy8, Adm, Adra2a, Afap1l1, Afg2b, Ajuba, Alk, Alkbh2, Amn, Angpt1, Ankrd34b, Ankrd63, Antxr2, Ap1s3, Ar, Arg2, Arid5a, Arpc3, Arsj,
Ascl2, Atp10a, Atp12a, Avpr1a, B2m, Bambi, Batf3, Bbx, Bcl2l11, Blnk, Bmp2, Bmp4, Bmp6, Bmp7, Bnc2, Bst2, Calca, Calcr, Casp1, Casp4, Catsperz, Cbln1, Cbln4, Ccdc71, Ccl2,
Ccl3, Ccl4, Ccl5, Cd274, Cd69, Cd83, Cdc50b, Cdh1, Cdkn1a, Cdkn1c, Cdkn2a, Cgas, Chac1, Chrdl2, Chst7, Ciart, Cited1, Cited2, Cldn23, Clec2d, Clk1, Cmtm8, Cnksr3, Coch, Cry1,
Crybg1, Ctrl, Cwh43, Cxcl1, Cxcl10, Cxcl11, Cxcl2, Cyp26a1, Daxx, Ddx60, Dleu2, Dleu7, Dll1, Dlx4, Dmrt2, Drgx, Dtx3l, Eaf2, Ebf2, Edaradd, Egr1, Egr2, Eif2ak2, En2, Eomes,
Extl1, Eya4, Fap, Fbn2, Fcgr4, Fev, Fgf9, Fos, Fosb, Fosl1, Foxa1, Foxc1, Foxc2, Foxd1, Foxd4, Foxf1, Fzd2, Fzd5, Fzd8, Gadd45a, Gadd45b, Galr2, Gata2, Gbp2, Gbp6,
Gbx1, Gbx2, Gch1, Gdf15, Gdnf, Gdpd3, Gfi1, Gfra1, Glis3, Gls2, Gpat3, Gpr50, Gpr83, Grem1, Grm8, Gsc, Gsx1, Has2, Hbegf, Helz2, Herc6, Hk2, Hmox1, Hmx1, Hoxc8,
Hoxd1, Hs3st2, Hs3st4, Hsd3b7, Hspa1l, HTR5BP, Htra4, Ier3, Ifi211, Ifi35, Ifi44, Ifih1, Ifit1, Ifit2, Ifit3, Ifna1, Ifna2, Ifna4, Ifna5, Ifnb1, Igf2bp2, Il15ra, Il33, Il6, Ing2,
Inpp5b, Iqgap2, Irf1, Irf2, Irf7, Irs4, Irx2, Irx3, Irx5, Isg15, Isg20, Islr2, Itpr1, Jun, Kcnk12, Kctd8, Kif26a, Kif26b, Klf4, Klhl1, Klhl14, L3hypdh, Laptm4a, Lef1, Lgals8,
Lgr5, Lhx3, Lhx4, Lhx8, Lmo1, Lmo2, Lmo4, Lox, Lratd2, Mbnl3, Mdfic, Mei4, Met, Mkx, Mlf1, Mlkl, Mnx1, Mrap2, Mrm1, Msc, Mx1, Mx2, Myb, Mybl1, Nmi,
Ndrg1, Nkx2-2, Nkx6-1, Nkx6-2, Nlrc5, Nod1, Nr0b1, Ntng1, Nts, Nupr1, Oasl2, Ovgp1, Ovol2, Oxtr, Parp14, Parp3, Parp4, Parp8, Pawr, Pcdh10, Pcdh19, Pde5a, Pde8b, Phactr2, Phlda1,
Pim1, Pitx2, Plec, Plekhh3, Pml, Polg2, Rbp4, Pou4f1, Pou4f2, Pou4f3, Pparg, Ppm1k, Prph, Prss16, Psmb10, Psmb8, Psmb9, Psme1, Ptf1a, Ptger2, Ptger4, Pth1r, Pth2r, Ptpn22, Rassf5,
Rassf7, Rbm15, Rbm43, Rbm46, Rbms1, Recql4, Relb, Rem2, Rgs9bp, Rigi, Rnd1, Rnd3, Rsad2, Rwdd2a, S100a10, S100a11, S100a6, Samd9l, Sap30, Satb2, Scn4b, Sdc1, Serpinb9, Serpind1, Serpine1,
Serping1, Setdb2, Sfmbt2, Sfrp2, She, Shh, Shisa2, Six3, Six4, Skor1, Slc1a5, Slc1a6, Slc27a2, Slc35d3, Slc6a4, Smagp, Smim3, Socs3, Xdh, Sowahb, Spin4, Sprr1a, St14, St8sia6, Stbd1,
Stk10, Swap70, Sytl2, T, Tacr3, Tal1, Tap2, Tapbp, Tbx18, Tbx21, Tcfl5, Tchh, Tcp11l2, Tent5a, Tfap2c, Tfpi2, Tgfb3, Tgif1, Tll1, Tm6sf1, Tmem140, Tmem163, Tnfrsf12a, Tnfsf9, Tox3,
Trhde, Trim21, Trim56, Trim66, Tshz1, Tspo, Ttc6, Tuft1, Unc45b, Ung, Vgll3, Vip, Vsig10, Vwc2, Whamm, Xaf1, Ypel4, Ypel5, Zbp1, Zc3hav1, Zfhx3, Zfhx4, Zic3, Zup1

Down-regulated or lower (130):
- Eva1a (eva-1 homolog A, regulator of programmed cell death)
- Nt5dc2 (5'-nucleotidase domain containing 2)
- Rgs5 (regulator of G-protein signaling 5)
- Cdk1 (cyclin dependent kinase 1)
- Rfx4 (regulatory factor X, 4 (influences HLA class II expression))
- Cldn10 (claudin 10)
- Crip1 (cysteine-rich protein 1)
- Rnf149 (ring finger protein 149)
- Cep55 (centrosomal protein 55)
- Lyn (Lyn proto-oncogene, Src family tyrosine kinase)
- Gatm (glycine amidinotransferase (L-arginine:glycine amidinotransferase))
- Aurkb (aurora kinase B)
- Tril (TLR4 interactor with leucine-rich repeats)
- Galnt1 (polypeptide N-acetylgalactosaminyltransferase 1)
- Timp4 (tissue inhibitor of metalloproteinase 4)
- Ascl1 (achaete-scute family bHLH transcription factor 1)
- Lgals1 (lectin, galactose binding, soluble 1)
- Cybrd1 (cytochrome b reductase 1)
- Hepacam (hepatocyte cell adhesion molecule)
- Cenpe (centromere protein E)
- Ptprz1 (protein tyrosine phosphatase receptor type Z, polypeptide 1)
- Sox8 (SRY (sex determining region Y)-box 8)
- Gas1 (growth arrest specific 1)
- Birc5 (baculoviral IAP repeat-containing 5)
- Grin2c (glutamate receptor, ionotropic, NMDA2C (epsilon 3))
- Septin9 (septin 9)
- Arhgap11a (Rho GTPase activating protein 11A)
- Gpx8 (glutathione peroxidase 8 (putative))
- Lrrc75b (leucine rich repeat containing 75B)
- Mamdc2 (MAM domain containing 2)
- Ptn (pleiotrophin)
- Pcdha11 (protocadherin alpha 11)
- Tk1 (thymidine kinase 1)
- Mmp3 (matrix metallopeptidase 3)
- Aard (alanine and arginine rich domain containing protein)
- Kcne5 (potassium voltage-gated channel subfamily E regulatory subunit 5)
- Ackr3 (atypical chemokine receptor 3)
- Fabp7 (fatty acid binding protein 7, brain)
- Ccnb2 (cyclin B2)
- Crtap (cartilage associated protein)
- Lsp1 (lymphocyte specific 1)
- Gas2l3 (growth arrest-specific 2 like 3)
- Mgst1 (microsomal glutathione S-transferase 1)
- Bpifc (BPI fold containing family C)
- Depdc1a (DEP domain containing 1a)
- Spdl1 (spindle apparatus coiled-coil protein 1)
- Aqp4 (aquaporin 4)
- Pbk (PDZ binding kinase)
- Zwilch (zwilch kinetochore protein)
- Zcchc24 (zinc finger, CCHC domain containing 24)
- Ckap2 (cytoskeleton associated protein 2)
- Pla2g7 (phospholipase A2, group VII (platelet-activating factor acetylhydrolase, plasma))
- Tead2 (TEA domain family member 2)
- Cdca5 (cell division cycle associated 5)
- SGO2
- Ccnb1 (cyclin B1)
- Slc25a18 (solute carrier family 25 (mitochondrial carrier), member 18)
- Pm20d2 (peptidase M20 domain containing 2)
- Kif22 (kinesin family member 22)
- Smad1 (SMAD family member 1)
- Shc4 (SHC (Src homology 2 domain containing) family, member 4)
- Gstk1 (glutathione S-transferase kappa 1)
- Bcat2 (branched chain aminotransferase 2, mitochondrial)
- Pimreg (PICALM interacting mitotic regulator)
- Gfap (glial fibrillary acidic protein)
- Homer3 (homer scaffolding protein 3)
- Nt5c (5',3'-nucleotidase, cytosolic)
- Cdkn3 (cyclin dependent kinase inhibitor 3)
- Cbr3 (carbonyl reductase 3)
- Gja1 (gap junction protein, alpha 1)
- Pmp22 (peripheral myelin protein 22)
- Apoe (apolipoprotein E)
- Cmtm5 (CKLF-like MARVEL transmembrane domain containing 5)
- Gprc5b (G protein-coupled receptor, family C, group 5, member B)
- Ndrg2 (N-myc downstream regulated gene 2)
- Rrm2 (ribonucleotide reductase M2)
- Ube2c (ubiquitin-conjugating enzyme E2C)
- Mki67 (antigen identified by monoclonal antibody Ki 67)
- Hspa1a (heat shock protein family A (Hsp70) member 1A)
- Kif20a (kinesin family member 20A)
- Acot1 (acyl-CoA thioesterase 1)
- Dbi (diazepam binding inhibitor)
- Aldh1a1 (aldehyde dehydrogenase family 1, subfamily A1)
- Hes1 (hes family bHLH transcription factor 1)
- S100a16 (S100 calcium binding protein A16)
- Bub1 (BUB1, mitotic checkpoint serine/threonine kinase)
- Acsbg1 (acyl-CoA synthetase bubblegum family member 1)
- Shcbp1 (Shc SH2-domain binding protein 1)
- Ttpa (tocopherol (alpha) transfer protein)
- Gpx7 (glutathione peroxidase 7)
- Cenpi (centromere protein I)
- Htra1 (HtrA serine peptidase 1)
- Atp1a2 (ATPase, Na+/K+ transporting, alpha 2 polypeptide)
- A2m (alpha-2-macroglobulin)
- Sox2 (SRY (sex determining region Y)-box 2)
- Ckap2l (cytoskeleton associated protein 2-like)
- Aldoc (aldolase C, fructose-bisphosphate)
- S1pr1 (sphingosine-1-phosphate receptor 1)
- Serpinb2 (serine (or cysteine) peptidase inhibitor, clade B, member 2)
- Mdk (midkine)
- Plpp3 (phospholipid phosphatase 3)
- Rlbp1 (retinaldehyde binding protein 1)
- Bcan (brevican)
- Mlc1 (megalencephalic leukoencephalopathy with subcortical cysts 1 homolog (human))
- Hspa1b (heat shock protein family A (Hsp70) member 1B)
- Cd9 (CD9 antigen)
- Mfge8 (milk fat globule EGF and factor V/VIII domain containing)
- Cdca8 (cell division cycle associated 8)
- Atf1 (activating transcription factor 1)
- Spc24 (SPC24, NDC80 kinetochore complex component, homolog (S. cerevisiae))
- Arc (activity regulated cytoskeletal-associated protein)
- Adam12 (ADAM metallopeptidase domain 12)
- Cox6b2 (cytochrome c oxidase subunit 6B2)
- Tmem98 (transmembrane protein 98)
- Cryab (crystallin, alpha B)
- Smpdl3b (sphingomyelin phosphodiesterase, acid-like 3B)
- Igsf11 (immunoglobulin superfamily, member 11)
- Pdpn (podoplanin)
- Itgb5 (integrin beta 5)
- Ndp (Norrie disease (pseudoglioma) (human))
- Chsy1 (chondroitin sulfate synthase 1)
- Kcnj10 (potassium inwardly-rectifying channel, subfamily J, member 10)
- Tusc1 (tumor suppressor candidate 1)
- Olig1 (oligodendrocyte transcription factor 1)
- Cenpf (centromere protein F)
- Gstm1 (glutathione S-transferase, mu 1)
- Scrg1 (scrapie responsive gene 1)
- Hes5 (hes family bHLH transcription factor 5)
- Lcat (lecithin cholesterol acyltransferase)
- Plekhb1 (pleckstrin homology domain containing B1)
